Organism: Homo sapiens
Source: Harmonizome dataset LINCS L1000 CMAP Signatures of Differentially Expressed Genes for Small Molecules
Set type: small molecule perturbation
Association: gene-small molecule associations by differential expression of gene following small molecule perturbation
Measurement: gene expression by L1000 assay

Increased expression (44):
- 1060P11.3
- ACLY (ATP citrate lyase)
- ADGRE5 (adhesion G protein-coupled receptor E5)
- ANKRD11 (ankyrin repeat domain 11)
- ATF3 (activating transcription factor 3)
- AUTS2 (activator of transcription and developmental regulator AUTS2)
- BAG3 (BAG cochaperone 3)
- CDKN1A (cyclin dependent kinase inhibitor 1A)
- COBL (cordon-bleu WH2 repeat protein)
- DDIT3 (DNA damage inducible transcript 3)
- DNAJA1 (DnaJ heat shock protein family (Hsp40) member A1)
- DNAJB1 (DnaJ heat shock protein family (Hsp40) member B1)
- DNAJB4 (DnaJ heat shock protein family (Hsp40) member B4)
- DUSP2 (dual specificity phosphatase 2)
- EIF5A (eukaryotic translation initiation factor 5A)
- FOLR1 (folate receptor alpha)
- GALNT3 (polypeptide N-acetylgalactosaminyltransferase 3)
- GDF15 (growth differentiation factor 15)
- GEM (GTP binding protein overexpressed in skeletal muscle)
- GULP1 (GULP PTB domain containing engulfment adaptor 1)
- GUSBP3 (GUSB pseudogene 3)
- HMOX1 (heme oxygenase 1)
- HSPA1A (heat shock protein family A (Hsp70) member 1A)
- HSPA6 (heat shock protein family A (Hsp70) member 6)
- HSPH1 (heat shock protein family H (Hsp110) member 1)
- IGHM (immunoglobulin heavy constant mu)
- JMJD6 (jumonji domain containing 6, arginine demethylase and lysine hydroxylase)
- KLHL21 (kelch like family member 21)
- KRT18 (keratin 18)
- KRT19 (keratin 19)
- LOC100272216
- ME1 (malic enzyme 1)
- ODC1 (ornithine decarboxylase 1)
- PLCB1 (phospholipase C beta 1)
- PMAIP1 (phorbol-12-myristate-13-acetate-induced protein 1)
- PPP1R15A (protein phosphatase 1 regulatory subunit 15A)
- RAPGEF2 (Rap guanine nucleotide exchange factor 2)
- SLC2A3 (solute carrier family 2 member 3)
- SLC7A11 (solute carrier family 7 member 11)
- SOX9 (SRY-box transcription factor 9)
- SPEN (spen family transcriptional repressor)
- TUFT1 (tuftelin 1)
- TXNRD1 (thioredoxin reductase 1)
- WT1 (WT1 transcription factor)

Decreased expression (35):
ADO, ANPEP, ARHGDIB, BHLHE41, BMP2, CCL20, CD36, CD59, CXCL14, CYTL1, FABP7, FAM3C, GLS, HOOK2, IGFBP7, IL1B, KRT14, KRT17, KRT81, LYPLA1, MARCKS, NRN1, POSTN, PTGES, PTPRZ1,
S100A8, SDC1, SERPINE2, SFRP1, SPP1, SRPX, TIMP3, TMEM45A, TNC, TSC22D3

Set: BRD-A24396574_celastrol_HME1_3_h_0.04_um
